# BRD-A18725729_2-[(chloroacetyl)(4-chlorophenyl)amino]-N-cyclohexyl-2-(4-methoxyphenyl)acetamide_PC3_24.0_h_10.0_um

Organism: Homo sapiens
Source: Harmonizome dataset LINCS L1000 CMAP Signatures of Differentially Expressed Genes for Small Molecules
Set type: small molecule perturbation
Association: gene-small molecule associations by differential expression of gene following small molecule perturbation
Measurement: gene expression by L1000 assay

Increased expression (15):
- PAWR (pro-apoptotic WT1 regulator)
- LTF (lactotransferrin)
- SERPINA3 (serpin family A member 3)
- UCHL1 (ubiquitin C-terminal hydrolase L1)
- CXCL2 (C-X-C motif chemokine ligand 2)
- 1060P11.3
- IGFBP2 (insulin like growth factor binding protein 2)
- OLFM4 (olfactomedin 4)
- MMP9 (matrix metallopeptidase 9)
- HMOX1 (heme oxygenase 1)
- STC2 (stanniocalcin 2)
- ALDOB (aldolase, fructose-bisphosphate B)
- ZMAT3 (zinc finger matrin-type 3)
- SLC16A7 (solute carrier family 16 member 7)
- ZBTB18 (zinc finger and BTB domain containing 18)

Decreased expression (10):
- SERPINE1 (serpin family E member 1)
- SUPV3L1 (Suv3 like RNA helicase)
- RPS6KA1 (ribosomal protein S6 kinase A1)
- WWTR1 (WW domain containing transcription regulator 1)
- SVIL (supervillin)
- PLPP3 (phospholipid phosphatase 3)
- DPYSL2 (dihydropyrimidinase like 2)
- CLEC2B (C-type lectin domain family 2 member B)
- MAP7 (microtubule associated protein 7)
- S100A4 (S100 calcium binding protein A4)
